imatinib-483
Homo sapiens, Harmonizome dataset CMAP Signatures of Differentially Expressed Genes for Small Molecules

Set type: small molecule perturbation
Association: gene-small molecule associations by differential expression of gene following small molecule perturbation
Measurement: gene expression by microarray

Increased expression (97):
- ACAA2 (acetyl-CoA acyltransferase 2)
- ADAM10 (ADAM metallopeptidase domain 10)
- ADCY9 (adenylate cyclase 9)
- AHI1 (Abelson helper integration site 1)
- API5 (apoptosis inhibitor 5)
- AQP3 (aquaporin 3 (Gill blood group))
- ATP8B1 (ATPase phospholipid transporting 8B1)
- ATXN7 (ataxin 7)
- BAIAP2 (BAR/IMD domain containing adaptor protein 2)
- C1orf54 (chromosome 1 open reading frame 54)
- CA5B (carbonic anhydrase 5B)
- CASP10 (caspase 10)
- CDC40 (cell division cycle 40)
- CEACAM5 (CEA cell adhesion molecule 5)
- CEP250 (centrosomal protein 250)
- CHRNB2 (cholinergic receptor nicotinic beta 2 subunit)
- CLBA1 (clathrin binding box of aftiphilin containing 1)
- CLK1 (CDC like kinase 1)
- DCSTAMP (dendrocyte expressed seven transmembrane protein)
- DRC4 (dynein regulatory complex subunit 4)
- EIF1 (eukaryotic translation initiation factor 1)
- EIF5B (eukaryotic translation initiation factor 5B)
- ESR2 (estrogen receptor 2)
- FBLN1 (fibulin 1)
- FLOT1 (flotillin 1)
- FXR2 (FMR1 autosomal homolog 2)
- GABBR2 (gamma-aminobutyric acid type B receptor subunit 2)
- GAD2 (glutamate decarboxylase 2)
- GK (glycerol kinase)
- GMEB1 (glucocorticoid modulatory element binding protein 1)
- GPR107 (G protein-coupled receptor 107)
- HOXB1 (homeobox B1)
- HSPB3 (heat shock protein family B (small) member 3)
- HYMAI (hydatidiform mole associated and imprinted)
- INSIG1 (insulin induced gene 1)
- JPT2 (Jupiter microtubule associated homolog 2)
- KIF1C (kinesin family member 1C)
- KLK3 (kallikrein related peptidase 3)
- LDLRAP1 (low density lipoprotein receptor adaptor protein 1)
- LGALS8 (galectin 8)
- MAN1B1 (mannosidase alpha class 1B member 1)
- MOGAT2 (monoacylglycerol O-acyltransferase 2)
- MST1 (macrophage stimulating 1)
- MTMR3 (myotubularin related protein 3)
- MUC2 (mucin 2, oligomeric mucus/gel-forming)
- MXRA5 (matrix remodeling associated 5)
- NCR2 (natural cytotoxicity triggering receptor 2)
- NCS1 (neuronal calcium sensor 1)
- NEDD4L (NEDD4 like E3 ubiquitin protein ligase)
- NMT1 (N-myristoyltransferase 1)
- NTRK3 (neurotrophic receptor tyrosine kinase 3)
- NUDT11 (nudix hydrolase 11)
- NUDT4 (nudix hydrolase 4)
- PADI2 (peptidyl arginine deiminase 2)
- PDXK (pyridoxal kinase)
- PHOX2B (paired like homeobox 2B)
- PIP5K1A (phosphatidylinositol-4-phosphate 5-kinase type 1 alpha)
- PLCL2 (phospholipase C like 2)
- PRND (prion like protein doppel)
- PTPRN2 (protein tyrosine phosphatase receptor type N2)
- QTRT1 (queuine tRNA-ribosyltransferase catalytic subunit 1)
- RAB3A (RAB3A, member RAS oncogene family)
- RAP1GAP (RAP1 GTPase activating protein)
- RBL2 (RB transcriptional corepressor like 2)
- RBM5 (RNA binding motif protein 5)
- RBMX2 (RNA binding motif protein X-linked 2)
- RGS16 (regulator of G protein signaling 16)
- RHOBTB3 (Rho related BTB domain containing 3)
- RRP12 (ribosomal RNA processing 12 homolog)
- S100A1 (S100 calcium binding protein A1)
- SETD4 (SET domain containing 4)
- SFSWAP (splicing factor SWAP)
- SGSH (N-sulfoglucosamine sulfohydrolase)
- SGSM3 (small G protein signaling modulator 3)
- SLC22A7 (solute carrier family 22 member 7)
- SMAD6 (SMAD family member 6)
- SPAG11A (sperm associated antigen 11A)
- SPART (spartin)
- ST7L (suppression of tumorigenicity 7 like)
- STAB2 (stabilin 2)
- SVEP1 (sushi, von Willebrand factor type A, EGF and pentraxin domain containing 1)
- SYNPO (synaptopodin)
- TAF13 (TATA-box binding protein associated factor 13)
- TBC1D22A (TBC1 domain family member 22A)
- TBL1Y (transducin beta like 1 Y-linked)
- TFCP2 (transcription factor CP2)
- TMEM176A (transmembrane protein 176A)
- TNFSF4 (TNF superfamily member 4)
- TP53TG1 (TP53 target 1)
- TRIM14 (tripartite motif containing 14)
- TRPC1 (transient receptor potential cation channel subfamily C member 1)
- TSKU (tsukushi, small leucine rich proteoglycan)
- ZBED4 (zinc finger BED-type containing 4)
- ZBTB20 (zinc finger and BTB domain containing 20)
- ZNF318 (zinc finger protein 318)
- ZNF551 (zinc finger protein 551)
- ZNF557 (zinc finger protein 557)

Decreased expression (98):
- ADGRE1 (adhesion G protein-coupled receptor E1)
- ADM2 (adrenomedullin 2)
- AIPL1 (AIP like 1 HSP90 co-chaperone)
- ALG12 (ALG12 alpha-1,6-mannosyltransferase)
- AMPD1 (adenosine monophosphate deaminase 1)
- APBA1 (amyloid beta precursor protein binding family A member 1)
- APCS (amyloid P component, serum)
- APOL6 (apolipoprotein L6)
- ART3 (ADP-ribosyltransferase 3 (inactive))
- ASTE1 (asteroid structure-specific endonuclease 1)
- ATF7IP2 (activating transcription factor 7 interacting protein 2)
- ATXN8OS (ATXN8 opposite strand lncRNA)
- AVPR1B (arginine vasopressin receptor 1B)
- BBOF1 (basal body orientation factor 1)
- BICRA (BRD4 interacting chromatin remodeling complex associated protein)
- BMPR1B (bone morphogenetic protein receptor type 1B)
- BNC1 (basonuclin zinc finger protein 1)
- BRME1 (break repair meiotic recombinase recruitment factor 1)
- C6orf47 (chromosome 6 open reading frame 47)
- CAV3 (caveolin 3)
- CCL16 (C-C motif chemokine ligand 16)
- CD101 (CD101 molecule)
- CD53 (CD53 molecule)
- CHAT (choline O-acetyltransferase)
- CLDN17 (claudin 17)
- CORO2B (coronin 2B)
- CPA3 (carboxypeptidase A3)
- CRYAB (crystallin alpha B)
- CSN2 (casein beta)
- CYBA (cytochrome b-245 alpha chain)
- DAGLA (diacylglycerol lipase alpha)
- DCC (DCC netrin 1 receptor)
- DECR2 (2,4-dienoyl-CoA reductase 2)
- DHRS11 (dehydrogenase/reductase 11)
- DISC1 (DISC1 scaffold protein)
- DOK3 (docking protein 3)
- EFNA3 (ephrin A3)
- ERN2 (endoplasmic reticulum to nucleus signaling 2)
- FCGRT (Fc gamma receptor and transporter)
- GDF3 (growth differentiation factor 3)
- GUCA2A (guanylate cyclase activator 2A)
- IL18RAP (interleukin 18 receptor accessory protein)
- IL19 (interleukin 19)
- IL25 (interleukin 25)
- INSL4 (insulin like 4)
- IRF8 (interferon regulatory factor 8)
- KCNK2 (potassium two pore domain channel subfamily K member 2)
- KDM5D (lysine demethylase 5D)
- KLHL3 (kelch like family member 3)
- KLRK1 (killer cell lectin like receptor K1)
- LGALS13 (galectin 13)
- LINC00574 (long independently transcribed non-coding RNA 574)
- LINC01558 (long intergenic non-protein coding RNA 1558)
- LOC441601
- LRP3 (LDL receptor related protein 3)
- LRRC32 (leucine rich repeat containing 32)
- MAGEC3 (MAGE family member C3)
- MPIG6B (megakaryocyte and platelet inhibitory receptor G6b)
- MYOC (myocilin)
- NDST3 (N-deacetylase and N-sulfotransferase 3)
- OLFML2B (olfactomedin like 2B)
- PDE8B (phosphodiesterase 8B)
- PECR (peroxisomal trans-2-enoyl-CoA reductase)
- PFAS (phosphoribosylformylglycinamidine synthase)
- PFKFB4 (6-phosphofructo-2-kinase/fructose-2,6-biphosphatase 4)
- PHC1 (polyhomeotic homolog 1)
- PLA2G10 (phospholipase A2 group X)
- PLEKHO2 (pleckstrin homology domain containing O2)
- PNMT (phenylethanolamine N-methyltransferase)
- PPBP (pro-platelet basic protein)
- PPEF1 (protein phosphatase with EF-hand domain 1)
- PSG11 (pregnancy specific beta-1-glycoprotein 11)
- PSG5 (pregnancy specific beta-1-glycoprotein 5)
- RCAN2 (regulator of calcineurin 2)
- RDH8 (retinol dehydrogenase 8)
- RXRG (retinoid X receptor gamma)
- SLC17A3 (solute carrier family 17 member 3)
- SLC1A3 (solute carrier family 1 member 3)
- SLC25A28 (solute carrier family 25 member 28)
- SLC35H1 (solute carrier family 35 member H1)
- SLC46A3 (solute carrier family 46 member 3)
- SPIB (Spi-B transcription factor)
- STMN4 (stathmin 4)
- TBC1D29P (TBC1 domain family member 29, pseudogene)
- TBXT (T-box transcription factor T)
- TESPA1 (thymocyte expressed, positive selection associated 1)
- TET3 (tet methylcytosine dioxygenase 3)
- TMEM143 (transmembrane protein 143)
- TNS2 (tensin 2)
- TOMM22 (translocase of outer mitochondrial membrane 22)
- TRMT2A (tRNA methyltransferase 2A)
- TUT7 (terminal uridylyl transferase 7)
- VIPR1 (vasoactive intestinal peptide receptor 1)
- VSIG4 (V-set and immunoglobulin domain containing 4)
- XYLT1 (xylosyltransferase 1)
- ZMAT3 (zinc finger matrin-type 3)
- ZNF446 (zinc finger protein 446)
- ZNF671 (zinc finger protein 671)
